ahr_19454665_epidermal_langerhans_cell_lof_mouse_gpl339_gds3575
Mus musculus (genes given as human orthologs), Harmonizome dataset GEO Signatures of Differentially Expressed Genes for Transcription Factor Perturbations

Study: GDS3575
Link: http://www.ncbi.nlm.nih.gov/geo/query/acc.cgi?acc=GDS3575
Set type: transcription factor perturbation
Association: gene-transcription factor associations by differential expression of gene following perturbation of transcription factor
Measurement: gene expression by microarray

Increased expression (96):
- RAB5B (RAB5B, member RAS oncogene family)
- NHERF2 (NHERF family PDZ scaffold protein 2)
- RPS6KL1 (ribosomal protein S6 kinase like 1)
- CASK (calcium/calmodulin dependent serine protein kinase)
- CTRL (chymotrypsin like)
- OAS3 (2'-5'-oligoadenylate synthetase 3)
- CHD1 (chromodomain helicase DNA binding protein 1)
- ZC3H12C (zinc finger CCCH-type containing 12C)
- UNC93B1 (unc-93B1 regulator of TLR signaling)
- NFATC1 (nuclear factor of activated T cells 1)
- MVD (mevalonate diphosphate decarboxylase)
- TGM2 (transglutaminase 2)
- API5 (apoptosis inhibitor 5)
- RAD23A (RAD23 nucleotide excision repair protein A)
- TOM1L2 (target of myb1 like 2 membrane trafficking protein)
- HDGFL2 (HDGF like 2)
- RNF103 (ring finger protein 103)
- ARFIP2 (ARF interacting protein 2)
- FNDC4 (fibronectin type III domain containing 4)
- PYHIN1 (pyrin and HIN domain family member 1)
- AMBP (alpha-1-microglobulin/bikunin precursor)
- SYT5 (synaptotagmin 5)
- RBM4B (RNA binding motif protein 4B)
- CNR1 (cannabinoid receptor 1)
- BTG2 (BTG anti-proliferation factor 2)
- EHD3 (EH domain containing 3)
- NUDT16L1 (nudix hydrolase 16 like 1)
- TSPAN6 (tetraspanin 6)
- RNF128 (ring finger protein 128)
- ISG15 (ISG15 ubiquitin like modifier)
- MAFB (MAF bZIP transcription factor B)
- SOX10 (SRY-box transcription factor 10)
- THRAP3 (thyroid hormone receptor associated protein 3)
- SLC5A11 (solute carrier family 5 member 11)
- UPF1 (UPF1 RNA helicase and ATPase)
- IGFBP7 (insulin like growth factor binding protein 7)
- SPC25 (SPC25 component of NDC80 kinetochore complex)
- CLDN14 (claudin 14)
- CORO1C (coronin 1C)
- PPP2R3C (protein phosphatase 2 regulatory subunit B''gamma)
- MUCL1 (mucin like 1)
- MAGEB3 (MAGE family member B3)
- MMS19 (MMS19 cytosolic iron-sulfur assembly component)
- CYBRD1 (cytochrome b reductase 1)
- KIF1A (kinesin family member 1A)
- HLF (HLF transcription factor, PAR bZIP family member)
- HP1BP3 (heterochromatin protein 1 binding protein 3)
- TM7SF3 (transmembrane 7 superfamily member 3)
- EPN2 (epsin 2)
- STXBP6 (syntaxin binding protein 6)
- ARL14EP (ARF like GTPase 14 effector protein)
- DLGAP5 (DLG associated protein 5)
- DCBLD1 (discoidin, CUB and LCCL domain containing 1)
- CCL1 (C-C motif chemokine ligand 1)
- CD300C (CD300c molecule)
- STAMBPL1 (STAM binding protein like 1)
- CHIC1 (cysteine rich hydrophobic domain 1)
- DNAJB3P (DnaJ heat shock protein family (Hsp40) member B3, pseudogene)
- ACP2 (acid phosphatase 2, lysosomal)
- BST1 (bone marrow stromal cell antigen 1)
- NKX2-3 (NK2 homeobox 3)
- PLK1 (polo like kinase 1)
- STYX (serine/threonine/tyrosine interacting protein)
- ABCD3 (ATP binding cassette subfamily D member 3)
- ATP1A2 (ATPase Na+/K+ transporting subunit alpha 2)
- N4BP3 (NEDD4 binding protein 3)
- FBLN7 (fibulin 7)
- ZFP57 (ZFP57 zinc finger protein)
- STARD4 (StAR related lipid transfer domain containing 4)
- RAB20 (RAB20, member RAS oncogene family)
- CYP3A5 (cytochrome P450 family 3 subfamily A member 5)
- KRAS (KRas proto-oncogene, GTPase)
- ALX3 (ALX homeobox 3)
- KLF6 (KLF transcription factor 6)
- ENDOU (endonuclease, poly(U) specific)
- KITLG (KIT ligand)
- TIMM22 (translocase of inner mitochondrial membrane 22)
- PIBF1 (progesterone immunomodulatory binding factor 1)
- TRIM35 (tripartite motif containing 35)
- PITPNB (phosphatidylinositol transfer protein beta)
- CYP7A1 (cytochrome P450 family 7 subfamily A member 1)
- FUS (FUS DNA/RNA binding protein)
- PXN (paxillin)
- LIMS2 (LIM zinc finger domain containing 2)
- MTMR2 (myotubularin related protein 2)
- B2M (beta-2-microglobulin)
- HPRT1 (hypoxanthine phosphoribosyltransferase 1)
- CUL2 (cullin 2)
- C19orf47 (chromosome 19 open reading frame 47)
- TMEM38B (transmembrane protein 38B)
- DNAJB6 (DnaJ heat shock protein family (Hsp40) member B6)
- MAP3K6 (mitogen-activated protein kinase kinase kinase 6)
- LASP1 (LIM and SH3 protein 1)
- RFTN2 (raftlin family member 2)
- CD83 (CD83 molecule)
- CHRNB3 (cholinergic receptor nicotinic beta 3 subunit)

Decreased expression (158):
IMPDH2, MUSTN1, POU2F1, GLDC, NR4A2, ARPP21, DEPTOR, GUCY1B1, PALS2, DYNLT4, CDH13, TBL1XR1, GJA4, DUSP10, TXNDC12, HNF4G, PSME3, GPD2, GRK6, ENPP2, SLC5A9, GNRHR, PRNP, TAC1, DOK3,
FGFR1, IER3, GAL3ST1, ENOPH1, ACKR3, NEUROD1, JMJD7, RTN4R, SSBP2, AHRR, GPR12, FOXM1, PRSS35, PTH1R, LPP, PPM1M, CDRT4, ARPC5L, MRAS, RBFOX1, KHDRBS1, FNTA, CAMK4, ZFP36L2, PRKCE,
TPGS1, PBX1, IAH1, CHMP4C, CCDC47, GMCL1, SIRT2, ACTL7A, RAB34, FECH, PCBP4, ZBTB16, NUP133, GTF2I, IGF2, NSUN4, RIOK3, PARK7, ARRB1, RAB6A, IDO1, MFF, RAB2A, NAP1L3, RWDD3,
CAPN6, MIB2, DUSP16, PIM3, SKIC8, LUC7L2, CASP3, SMIM14, C4B, CLPP, HEPH, PRKD2, SEPTIN4, UBA3, CRBN, GBF1, IL38, SLC17A2, SIM1, REEP1, ZNF14, SCNM1, HIF1A, HPD, RTBDN,
PKP2, ATP6V1E2, KIF2A, RPL35, EMC4, NADK, MRPL16, GPX7, SH3BP5, NARF, CACNA1A, SLC22A5, GSDME, SLC1A4, ITGBL1, PPA2, CHRNA2, ARL6IP1, UBE2B, SIX4, NIBAN2, FBXW2, KCNQ2, SLC8A1, KLK1,
OSBPL1A, TMEM134, YWHAE, GJB5, MLPH, NELFE, CCNB1, ZNF106, AURKA, GCAT, PITPNM1, PRKCH, TENM4, SAXO4, RNF115, LSS, RCN3, PKP3, ADK, APOE, ASL, NR4A1, BLZF1, GRIN2A, VPS18,
TOB2, NR5A2, MMAB, SLC19A1, DXO, SYT1, VDR, NDUFA12
